# 24hr N-methyl-N-nitrosourea

Organism: Rattus norvegicus
Source: Enrichr library TG GATES 2020
Set type: genes differentially expressed in rat or human cells and tissues after a compound
Resource: https://toxico.nibiohn.go.jp/english/

Genes (970):
Pla2g15, Gstm7, Pclaf, Cep15, Agpat2, Hacl2, Thyn1, Tef, Ethe1, Tmem245, Cfap36, Gask1b, Tor3a, Fasn, Csrp1, Gfra1, Ska1, Traf1, Il13ra2, Gcsam, Lilra5, GM4961, Abca8a, Fabp5, Wfdc3,
Bcl3, Slc25a33, Ttk, LOC102557498, Myh10, Rbm48, Tnfaip8, Ap1s2, Jam3, Aen, Sardh, Arhgef26, Avpr1a, Adss1, Lrrc8c, Nploc4, Mapre3, Arih2, Il33, Slc22a5, Cdkn1a, Wwox, Clec9a, Sash3, Acsf2,
Cd163, Tagln2, Col5a1, Erbb3, Tspan33, Smarcad1, Eif4ebp3, Cldn25, Mro, H6pd, Slc26a1, Cyp2u1, Tmem120a, Slc1a4, Lig4, Sema4a, Tom1l2, Pxdn, Pnpla8, Txk, Cd74, Rogdi, Pla2g4a, Ldb2, Mest,
Sulf2, Cryl1, Cdc25b, Hpse, Ugt2b34l1, Olr59, Wsb2, Adar, Enpp3, Nudt6, Atp8a1, Hamp, Mak16, Add3, Sds, Mbnl3, Plk2, Fcer1g, Mt2, Sertad3, Col1a1, Trim24, Pbk, Ccng1, Pcna,
Filip1l, Acss2, Papss2, Hyls1, Ctse, Galnt11, S100a13, Dbp, Hmgcs2, Prkar2a, Dhrs7, Nfam1, Ppard, Slc66a3, Laptm5, Lims2, Slc34a2, Rad23b, Colec11, Gpr68, Naprt, Mdm2, Psma7, Tomm6, Fgr,
Pth1r, C1qb, Akr1c3, Rps27l, Otub2, Hgd, Racgap1, Rab30, Coa5, Sgf29, H2ax, Hsd17b13, Bank1, Nckap1l, Pttg1, Ifrd1, Mmp2, Macrod1, Itgb2, Dipk2a, Il2rb, Reln, Serpinh1, Irs3, Cd38,
Elovl2, Slc46a1, Zwint, Plekhb2, Cul2, Rgs10, Sri, Cog2, Tyrobp, Fmo2, Ino80c, Isg15, Ppfibp2, Lzts3, Dedd2, Rhbdf1, Cyp26a1, Tram1, Aif1, Slc25a20, Herc6, Armcx4, Man2b1, Pde8a, Nsf,
Stab1, Fads1, Mlxipl, Adamts9, Nid2, Mafk, Smad7, Zfp688, Lgsn, Calcrl, Iqgap1, Aco2, Clint1, Sdr42e1, Gpd2, Spa17, Cldn10, Aig1, Cd7, Ephx1, Pln, Zeb2, Nupr1, Sidt2, Lhfpl2,
Decr1, Hspa4, Sfxn1, Cmpk2, Trafd1, Psmg4, Nr1i3, Ltk, Slc25a36, Cyp2j3, Znrf2, Arhgap9, Marcks, Ifit3, Nrcam, Ikzf5, Lipc, Slc2a2, Plxnb1, Ptgs1, DSG1A, Myl9, BCL2A1A, Phlda3, Gins1,
Ube2c, Pf4, Pawr, Sgk1, Ccl6, Atrnl1, Edc3, Sox4, Fabp4, Zfand1, Dab1, Ca8, Ifitm3, Adam8, Elapor1, Npas2, Trim59, Mgmt, Abtb3, Mybl2, Idh2, Lta4h, Plcxd2, Mmp14, Sfmbt1,
Gls2, Gadd45a, Nrros, Asb5, Pycard, Nusap1, Cib2, Ggct, Foxh1, Mrc1, Churc1, Sparcl1, Glyat, Slc3a2, Cdc20, Arl6, Smtn, Sptbn1, RT1-Db1, Ifitm1, Nr3c1, Cmtm7, Tspyl4, Cpt1a, Mcpt1,
Adamtsl4, Dpp4, Slco1a6, Fabp12, Siglecf, Ptprj, Lrat, Fhit, Nkg7, Pdia6, Sall1, Cd93, Copg1, Lasp1, Tafa2, Ccr5, Slc8a1, Elovl6, Klhl6, Znrf1, Nbn, Oaf, Slc25a21, Wasl, Pim3,
Phlda2, Otud4, Defa5, Osbpl11, Nfe2, Ptprn, Slc29a1, Spsb1, Tnfsf13, Ptprk, Evi2b, Parp14, Rnaseh2c, Rad23a, Cemip, Ptprm, RT1-Da, Erp29, Shld2, Cenpt, Rnf114, Dcn, Npl, Psat1, Cyp1a2,
Hectd1, Tomt, Cd68, Tusc3, Hes1, Fam167b, Abcc3, Btg2, Ubash3a, Rab38, Col3a1, Alg1, Acot1, Rarres1, Rnasel, As3mt, Folr2, Cd200r1l, Por, Nox4, Vps36, C1qc, Lrrfip1, Thrsp, Tmem64,
Cstf2, Cndp1, Stk17b, Sdf2l1, Dlst, Tspo, Cenpm, Abcb1a, Styxl1, Hmmr, Etfrf1, Tcirg1, Maged2, Eif4e3, Mdm4, Chmp4c, Popdc2, Sec14l2, Cyp2c22, Atl2, Oga, Vim, Igll2, Fyb1, Pla2g12a,
Fkbp5, Ghrl, Kctd11, Chpt1, Eml4, Slc19a2, Ptgr2, Gria3, Ivd, Rgs16, Stat3, Ccdc167, Dhcr7, Ttyh3, Cgref1, Scd, Dnajb1, Fstl1, Vegfb, Slc16a13, Dock10, Slc15a3, Fbn1, Hsd11b2, Wipf1,
Tspan2, PRSS43, Lpxn, Negr1, Itgav, Srgn, Bche, Adamts1, Atp6v1d, Golt1a, Col14a1, Lyst, Gss, Aldh1b1, Klf11, Rac2, Sertad1, Ell2, Cd47, Smlr1, Cavin3, Alas2, Ablim1, Slc39a8, Acly,
Ptrh1, Slc2a9, Cdkn2c, Axl, Neu2, Adgrg6, Map3k20, Spring1, Cd53, Metrnl, Pias3, Cttn, E2f1, Disp1, Flna, Xcl1, Dgkd, Cyp4a1, Prf1, RT1-T24-4, Dpp8, Slc25a23, Dpyd, Anxa3, Zfat,
Slc7a7, Ehd4, Rbck1, Chpf2, Sqle, Flot2, Ppp1r36, Emcn, Dtx4, Fcmr, Irf7, Prune2, St13, Anxa7, Myo7a, Ube2t, Ip6k2, Tkt, Nhej1, Clec4a1, Nampt, Nectin2, Csf1r, Slc22a30, Ubxn8,
Cops9, Fgl2, Eps8l2, Cenpf, Ptgis, L3hypdh, Frmpd4, Npdc1, Stk24, Mybl1, Ccdc80, St3gal6, Podxl2, Arhgdib, Cd5l, Adh4, Inmt, Sh3kbp1, Fabp2, Mx2, Tcn2, Ppp2r1b, Top2a, Sod3, Wfdc21,
Nsdhl, Bclaf1, Slc25a45, Narf, P2ry14, Lox, Ctsl, Perp, Pltp, Lama2, Hbb-b1, Map7, Ccl5, Mitd1, Hspa1a, Ggta1, Mcts2, Fads3, Cpt2, Sil1, Nr1i2, Napsa, Ccl24, Tead3, Cant1,
Ca1, Tagap, Tm6sf1, Coro1a, Usp18, Chn2, Plvap, Cd37, Gsta4, Pde4dip, Junb, Tfec, Ifi44, Immp2l, Palm2akap2, Gldc, Rpp21, Pdia3, Aldh1a1, Cytip, Gzma, Ddc, Slc43a1, Proser2, Slc4a1,
Tbc1d10a, Hdc, Ccna2, Ebna1bp2, Acaca, Ptprb, Ttc7a, ZFP750, Slc20a1, Paox, Nrep, Hes6, Reep6, Mreg, Sun2, Cped1, Abcc9, Srsf4, Dcxr, LOC100909491, Scarb2, Fam20b, Ca3, Serpina6, Tc2n,
Selenow, Slc25a42, Miox, Spg21, Fam216a, Fkbp2, Efna5, Parp12, Stil, Mmp15, Hemgn, Sult1c2a, Sult1c3, Slc4a4, Dst, C8h3orf62, Ube2h, SMS-PS, Ackr4, Ahcy, Bub1b, Slc9d1, Crat, Fcna, Atosa,
Nme4, Tlr2, Acacb, Csgalnact1, Pex19, Ccnf, Tat, Arl15, Crem, Rcan2, Pex11a, Cyria, Tubb2a, Gucy1b2, Aldh5a1, Herpud1, Mst1, Nudt5, Mtap, Galt, Abca4, Sc5d, Slc37a4, Slc9a9, Ctsc,
Camk2d, Bpnt1, Col1a2, Clec4a3, Lyrm2, Ptp4a2, Aqp7, Cpa3, Jchain, Tmpo, Glrx3, Nr1d1, Trim36, C1h19orf12, Serpina3c, Slc35e3, Irf9, Sugct, Tspan13, Yif1a, Scly, Zmat3, Gbp7, Hadha, Nrg1,
Nucb2, RT1-S3, Gskip, Rnf144a, Dnase1l3, Traf4, Pgrmc2, Slc25a48, Uba5, Ly86, Slc17a3, Lrg1, Parp4, Psmg3, Map4k1, Spon2, Coq7, Fcgr1a, Ston2, Inhba, MCHM2, Csf2ra, Sumf2, Col5a2, Ablim3,
Ech1, Ube2k, Lrig3, Pdgfrb, Egr1, Pabpc1l2a, Mfsd2a, LOC102546432, Slc17a2, Vnn1, Ppdpf, Sult2b1, Ap3d1, Vcpip1, Atp11a, LOC102546784, Islr, Cdk14, Mmp19, Aldh18a1, Haus7, Hcfc2, Pla2r1, Icos, Me1,
Gpsm3, Mmd2, Tvp23b, Adh1-ps1, Pdzph1, Rad51b, Rhof, Pmm1, Eci1, Lpin3, Ptpa, Fgf21, Aurka, Prkg1, Nt5e, Fbxo21, Cmtm6, Ttc28, Tmem161b, Lama5, IGHM, Crip1, Pnpla3, Evl, Ptgr3,
Fev, RT1-Ba, Optn, Srsf1, Sgta, Hace1, Fbln5, Ptprc, Maf1, Epha2, Acot2, Tdg, Selenok, Slc39a14, Slc22a8, Htra1, Ppcs, Cyrib, Prkcb, Trib1, Osbpl1a, Tubb5, Larp1b, Pdlim1, Creb3l3,
Nhlrc2, Abcb9, Col6a3, Tmem131, Slc39a10, Pik3c2g, Spic, Slc6a4, Loxl1, Fggy, Ddhd1, Greb1l, Ssx2ip, Hacl1, Bzw1, Gstm4, Faxdc2, Unc119, Cd82, Hcst, Dus1l, Myo7b, Cela1, Id1, Itgal,
Myo5b, Nme1, Ube2v2, Aspg, Adap2, Mgll, Bmf, Ikbip, Apobec1, Lmnb1, Ccnb1, Acad11, Large1, Igsf6, Krt79, Tmsb4x, Caprin1, Lgals3bp, Adh7, Xrn1, Rnf169, Letm1, Fzd4, Pcca, Fxyd1,
Gstp3, Ctss, Cyp8b1, Hpgds, Isyna1, Sez6, Hmcn1, Vsig10, Lcmt1, Slc50a1, Plekhb1, Tmem163, Myo1b, Jrk, Gzmm, Aqp1, Plcb1, Limd2, Cyp2j10, Nxn, Aspm, Fmnl2, Acp6, Abca8, Il16,
Slc43a2, Abi3bp, Acot12, Spc25, Tacc3, Slc16a6, Ppp2r3a, Pabpc4, Spag9, Apol7b-ps1, Tyms, Fam149a, Vxn, Dnajb9, Cdk1, Yeats4, Elovl5, Gimap4, Rcan1, Rpl19, Nr1d2, Stac3, Cfd, Cited2, Lrp2,
Sparc, Colec12, Gsta3, Sh3bgrl3, Ppara, Hpgd, Ccnd1, Pld4, Clec4f, Creg1, Cyp17a1, Mims2, Agpat3, Man1c1, Lcp1, Skil, Pcp4l1, Siva1, Rbp7, Eif2ak2, Dicer1, Cdkl4, Hadhb, Dhdds, Gde1,
RT1-CE5, Tmem39a, Gdf15, Gpr108, Pmvk, Abcc2, Knstrn, Epcam, Atp1b1, Cadps2, Smg5, Pld1, Vopp1, Fads2, Alg2, Csad, Polg2, Lurap1l, LOC100912202, Kynu, Efna1, Clcn5, Arsb, Bcl6b, CRXOS,
Lsp1, Dpysl2, Tnfaip2, Mcm4, Cr1l, Enc1, Kif11, Cdc23, Adgre1, Tns3, Hyal3, Extl1, Sptssa, Gpx2, Smim22, Np4, Ubash3b, C1qa, Tmed3, Rb1, Gatm, Adgre5, TRBV29, Igg-2a, Hsdl2,
Mogat2, Myo1f, R3hdm2, Emc1, Cd22, Agmo, Rnf125, Smc2, Slc6a9, Mafg, Rgs5, Prss23, Cbr4, Cdca3, Casp2, Cdc50b, C1h19orf33, Glipr1, Cpq, Cyp3a18, Prodh1, Aldh1a7, Mmut, Clybl, Fxr1,
Vps37b, Sult1a1, Cyp3a2, Klrd1, Cxxc1, Tnfrsf14, Fan1, Usf2, Sgcb, Catsperz, Dnaja4, Atp2b2, Phtf1, Tmed9, Stab2, Lancl1, Coq10a, Bcap29, Acsl3, P2ry6
